Organism: Homo sapiens
Source: Enrichr library LINCS L1000 Chem Pert Consensus Sigs
Set type: genes differentially expressed after treatment with a drug or compound
Resource: https://maayanlab.cloud/sigcom-lincs/#/Download

Up-regulated or higher (246):
PIGR SSX1 ALDH1A1 FOXF1 BHMT2 FMO3 VPS28 GCLC PIR TNFSF10 PCNA NOL3 USE1 ROBO1 ZFP36L1 PUDP HSPA1A YME1L1 PFKFB3 CCL19 TSKU MMP10 CXCL1 SAR1B GZMB
HSPA6 TSPAN13 SMC1A ELK3 RAD23B DEFA6 CDK14 WFDC2 ELL2 ODC1 PSMA3 PTRH2 RSL1D1 F3 HSPA2 NDUFB1 REG3A RGS20 LGALS8 SLC25A6 SNRPD2 CD14 EIF1AX ASPH PDHX
AKR1C2 CYREN RPS27L FGFBP1 TGM2 PLCB3 S100A2 ZNF146 RRM2 ZMAT3 IPO7 CREB1 MKNK1 STXBP6 STK17A MPHOSPH8 GALNT12 RNF167 SERPINB2 RPL35 TBX2 AKR1B10 TIMM9 KCNG1 TUBB
HSPH1 DMBT1 CYP4F11 C6 DCK ENPP2 C1S BLVRB LYN PPBP TGFBR2 TXNRD1 PURA OSBPL10 CYP1A1 EFEMP1 BASP1 TGFBI EPAS1 PTPRG AKR1C3 DSE MS4A1 C2CD2 HSPA8
B4GALT1 MAMLD1 DIPK1A SLC4A4 TMEM259 NSA2 UTP14A TRIM16 APOBEC3B FBXO11 MOCS2 OPN3 HDGFL3 ASPM MMP9 RPL35A SRSF1 SFN TCL1A CD19 RBM14 IL6 DNAJB1 HDDC2 KANK2
KIAA0753 EEIG1 VPREB3 IFITM3 ZNF395 DEFA5 DUSP5 IGFBP2 NETO2 POLR1D GPNMB NUP50 RPL36 PCLAF TEFM GNAS HILPDA ADM SNRPE IFITM1 SPARCL1 PHLDA1 RPL14 CYP1B1 UBE2E1
PLOD2 COA3 HOXB2 PTP4A1 TMEM230 EPHX1 CHORDC1 ZNF91 OSMR PRF1 GALNT14 FBL PFDN5 COPS7A FOSL1 CA12 COX6B1 IPO13 TPD52L1 BET1 AIM2 TFPI2 HMGCS1 NUP85 NR2F6
GPR171 TBL1X TNC SCARB2 RXRA AUTS2 FCN1 NKX3-1 PAX5 BPHL NDUFA3 SELENOP DHPS MYC RBP4 SNAP25 CDCA4 C1RL CPS1 STAT6 PKM RBPMS RPL26 EED TFPI
NQO2 IDO1 RPL36AL ANPEP SMAD1 DKK1 CRK E2F2 UPK1B AKR1C1 LMO4 EREG UXT EIF5 PITX1 SKP2 NPM1 FUCA1 FKBP11 ZNF43 EPHB2 CD27 TMEM176B IFI16 C1R
GNA13 ANGPT1 LYRM4 NCS1 SOWAHC TNFRSF21 XCL1 HMOX1 KEAP1 SASH1 ARPC1A SERPINE2 C3 TPM4 GNG11 ALDH1A3 QRSL1 HMG20B ALDH3A1 PRDX2 MET

Down-regulated or lower (247):
SOX9, WLS, CLC, EIF5A, DNAJB6, SLC26A3, PTX3, GPM6B, PKIA, ICAM2, AEBP1, ZNF185, COL11A1, SEMA6A, GSTM3, MTUS1, CTSZ, ITGB2, FAR2, EFHD1, GAS1, TSPYL5, DHRS2, BEX1, EIF1AY,
MXRA8, COL1A2, GMFG, CDH1, SC5D, MXRA5, CYBA, NKX2-1, ABCA3, STAR, FABP4, RAPGEF5, TNFAIP6, COL4A3, NVL, C2CD5, ADO, ZFPM2, ANOS1, S100P, RGS4, MMP11, NFIB, TAGLN, SLC1A1,
CHI3L1, TPPP3, MYO6, CD69, FLG, PUF60, HSD17B12, MAGED1, PPOX, PODXL, PLAC8, PKP2, ESYT1, RPS4Y1, INHBA, ENPP1, CLGN, TACC1, CNDP2, LAMB3, RNASET2, DPYSL2, ACTA2, HSD17B2, MAP3K5,
NFATC3, NELL2, MARCKSL1, RAP1GAP2, TNNC1, RCAN1, LYZ, ALOX15B, VSNL1, WDTC1, STT3A, PRSS3, SCGB2A2, ADD3, DNAJC12, HSD17B11, SCUBE2, BGN, DKK3, SHB, DPYSL3, LRRC17, POSTN, PLXNC1, MSN,
COL10A1, SSPN, PXDN, ZMYND8, MLF1, TMC6, ITM2A, DOCK9, CTSA, MMP7, SYT1, CYTL1, BID, SDC1, ECM2, PAPSS1, SPOCK1, SCPEP1, LXN, NR2C1, LAMP5, ERBB2, SMYD3, RRAGD, CTSK,
SCD, TMEM45A, STUB1, ALCAM, PDGFRA, CADM1, MFAP3L, PEG3, NR1D2, SRPX, ADA2, SELE, TESC, SFRP4, HNRNPL, BHLHE41, NUTF2, SORL1, SLC75A1, GRAMD1C, CHI3L2, RPS6KA2, SRGN, IFI27, MAOB,
SERPINA5, DDX3Y, CSGALNACT1, TPP1, FZD6, ZBTB18, RBP1, FKBP1B, LY75, HEY1, DCN, MATN2, CCN2, DSP, PDLIM3, FASN, THBS2, ZW10, APH1A, CLEC11A, GALC, NSDHL, WIF1, DLC1, MYBPC1,
FABP7, FLNA, SARAF, HAT1, ACTA1, S100A7, SQLE, ARHGAP29, SLC47A1, COLEC12, PROM1, INSR, PDGFRL, COL3A1, ANGPTL2, NEBL, ZBTB20, XK, SELPLG, DHCR7, LAMP1, PADI2, ACSL5, VNN1, TUBA1A,
KDM5D, LUM, HEPH, ITPRID2, RGS1, NID1, PAN2, IFI6, TRIM36, VIM, LY96, PTPRE, ACAT1, QPCT, CD93, NTRK2, MICAL2, PBX3, ACAD8, GREM1, ADGRF5, MGP, TSPO, GUSB, DLK1,
ASPN, ARL4A, LRRC15, PDZRN3, UCP2, APLP2, FBP1, LPCAT4, NAV2, CA2, FDFT1, AZU1, VAT1, VLDLR, DHCR24, ATP5IF1, NUAK1, ATP8A1, CASP2, ATP1A1, GPM6A, SPARC

Gene list: KU-C104122
